# GSE233679 6 V 3 NICOTINAMIDE HUMAN

Organism: Homo sapiens
Source: Enrichr library RummaGEO DrugPerturbations 2025
Set type: genes differentially expressed after treatment with a drug or compound
Resource: https://rummageo.com/

Up-regulated or higher (842):
AARS1, ABCA2, ABCA3, ABCC5, ABHD17A, ABHD4, ACACA, ACLY, ACO1, ACOD1, ACTA2, ACTG1, ACTN1, ACTR2, ADAM12, ADAM19, ADAMTS10, ADAMTS12, ADAMTS6, ADGRA2, ADH5, ADM2, AEBP1, AFAP1, AGO2,
AHCY, AKAP12, AKT2, ALAD, ALDH1L2, ALPP, AMIGO2, ANKRD11, ANXA2, ANXA5, ANXA6, AP1M1, AP2A1, AP2M1, APBA2, APLP1, ARAP3, ARB2A, ARF3, ARHGAP1, ARHGAP32, ARHGEF40, ARID5B, ARL10, ARL15,
ARLN, ARMC10, ARMH4, ARPC1A, ARPC2, ARPIN-AP3S2, ARPP19, ASB1, ASL, ASPH, ATF4, ATG9A, ATP10D, ATP13A2, ATP5F1D, ATP5F1E, AVEN, B3GALT6, BAG6, BBC3, BCAT1, BCKDHB, BCKDK, BDH1, BGN,
BICC1, BKGD, BLMH, BLTP2, BNIP3L, BOP1, BRK1, BTBD19, BTBD7, C11orf24, C12orf57, C14orf39, C1D, C1orf198, C8orf82, CACNA1E, CACNG8, CALD1, CALM1, CAMKK1, CANX, CAP1, CAPN2, CAPZB, CARD11,
CARHSP1, CAVIN1, CAVIN2, CBL, CBX5, CCDC85A, CCNG1, CCNI, CCNJL, CD151, CD320, CD59, CDC42BPA, CDC50A, CDCA3, CDH13, CDH6, CDK2AP2, CDKN2B, CELSR2, CENPB, CEP170, CERK, CHORDC1, CHRNB1,
CHST9, CIC, CILK1, CLIC4, CLMN, CLN8, CLSTN2, CMBL, CMTM4, CNIH3, CNKSR3, CNN1, CNN2, CNPPD1, CNTNAP3B, COL11A1, COL18A1, COL1A1, COL1A2, COL4A1, COL4A2, COL5A1, COL8A2, COMMD10, COX7C,
CPED1, CPNE1, CPNE2, CREB3L2, CRIP2, CROCC, CSDE1, CTIF, CTNNA1, CTSD, CTXN1, CXADR, CYB561A3, CYSTM1, DAB2, DACT3, DAD1, DBN1, DBNDD1, DCTN1, DDAH1, DDB1, DDB2, DENND11, DESI2,
DHCR24, DHCR7, DHFR, DLG1, DNAJB2, DNASE1L1, DNM1, DNPEP, DPEP3, DPYSL3, DRD2, DRP2, DSTN, DUSP7, EDIL3, EDN1, EEF1A1, EEF1B2, EEF1D, EEF1G, EEF2, EFHD2, EGFR, EHBP1L1, EHD1,
EHD2, EI24, EIF2AK4, EIF3F, EIF3I, EIF3L, EIF4B, EIF4G2, EIF5, EIF5AL1, ELF3, ELL3, ELMOD2, ELOVL5, EMB, ENC1, ENG, ENO1, ENO2, EPHB4, EPHB6, ERC2, ERCC1, ERLN, ERVFRD-1,
ESYT1, FAM168B, FAM171A1, FAM171B, FAM20C, FAM9C, FARP1, FASN, FASTK, FBLIM1, FBLN5, FBN1, FBN2, FBRSL1, FBXL6, FBXO38, FBXW5, FDFT1, FDPS, FERMT2, FHL2, FIBIN, FITM2, FKBP1A, FLNA,
FLNC, FN1, FNDC4, FOCAD, FRAT2, FRMD4A, FRMD6, FRMD8, FSCN1, FSTL1, FSTL3, FURIN, GABARAPL1, GALNT10, GAMT, GANAB, GAS6, GCN1, GDF11, GFOD2, GGA2, GINS4, GJA1, GJD3, GLCE,
GLIS2, GLIS3, GLMN, GLS2, GNAS, GNB2, GNL3L, GORASP2, GPC1, GPC4, GPN2, GPR176, GPX1, GRAP, GSDMC, GSN, GSTT1, GUCY1A2, H2AZ2, H2BC21, H3-3B, H4C15, HAPSTR1, HBA1, HDAC5,
HDLBP, HECTD1, HERPUD1, HHIP, HIPK4, HIVEP1, HMCN1, HMGA1, HMGCR, HNRNPA0, HNRNPL, HNRNPUL2, HOOK3, HPS5, HRNR, HSD17B4, HSPA13, HSPA5, HSPB1, HSPB6, HSPB7, HSPG2, HYOU1, IARS1, IDH2,
IDS, IFITM10, IFRD1, IGF1R, IGF2, IGFBP7, ILK, IMPDH1, IMPDH2, INPP4A, INPP5A, INPPL1, IQGAP3, ITGA10, ITGA11, ITGA4, ITGA6, ITGAV, ITGB1, ITGB5, ITGBL1, ITM2C, JAG2, JUP, KBTBD11,
KCNF1, KCNG1, KCTD10, KCTD11, KCTD7, KDM4B, KIAA1191, KIF1C, KIF26B, KIF3C, KIT, KLHL21, KLHL36, KLHL5, KLRF1, KRT18, KRT8, KXD1, LDB2, LEPROT, LFNG, LGALS1, LIMK1, LIMK2, LIMS1,
LIPG, LMBR1, LMCD1, LMO7, LMOD1, LOC102724560, LOC112694756, LONP1, LOXL1, LOXL2, LPAR1, LPCAT2, LPIN1, LPP, LRATD2, LRPAP1, LRRC17, LRRC59, LTBP3, MACF1, MAN1A2, MAN2A2, MAP1B, MAP3K20, MAP3K3,
MAP3K7CL, MAP4, MAPKAP1, MARCKSL1, MBD1, MBOAT2, MBTPS1, MCRIP1, MDH2, MEGF6, MEGF9, MEST, METTL22, MEX3B, MFGE8, MGAT4B, MGLL, MICAL2, MIMS2, MINK1, MLEC, MLST8, MMP14, MMP2, MMP24OS,
MMRN2, MMS19, MPP4, MRC2, MRPL13, MRPL51, MRPS27, MSN, MT2A, MTCH1, MTCL2, MTDH, MTHFD2, MTPN, MUSK, MVD, MVK, MXD3, MXRA8, MYH10, MYL6, MYL9, MYO1B, MYO1E, MYO5A,
NAB2, NACA, NACC2, NALCN, NAP1L1, NAT9, NBPF20, NCAPD2, NCBP3, NCDN, NCOR2, NCS1, NDST1, NDUFAF8, NEGR1, NES, NEXN, NF2, NFYA, NHERF1, NHS, NIBAN2, NIN, NONO, NOP53,
NOX4, NPDC1, NPPB, NRP2, NSMF, NT5C, NT5C3B, NT5DC2, NUDT3, NUPR1, OAT, OAZ1, OBSL1, OPLAH, OST4, P4HB, PABPC4, PALLD, PARVA, PARVB, PAWR, PBRM1, PCBP2, PCBP4, PCCA,
PCDH10, PCDHB6, PCDHGA4, PCDHGA6, PCDHGB4, PCDHGB5, PCOLCE, PCSK9, PDCD4, PDLIM2, PEA15, PEBP1, PEX26, PFKFB3, PGAP1, PGAP6, PGPEP1, PHGDH, PHLDA2, PHLDA3, PHTF2, PI4KA, PICALM, PIEZO1, PITPNM1,
PKM, PLCB4, PLEK2, PLIN3, PLOD1, PLPPR2, PLXDC2, PLXNB1, POLR3H, POMGNT1, POMK, POSTN, POTEF, PPIAL4G, PPM1F, PPP1CA, PRDX1, PRKAR2A, PRKCA, PRKCSH, PROC, PRR11, PRRG2, PRRX1, PRSS12,
PSAT1, PSMD2, PTGIS, PTOV1, PTPN11, PTPN13, PTPRF, PVR, PWWP3A, PXDC1, PXDN, PYCR1, QARS1, QSOX1, RAB1B, RAB30, RAB34, RAB3B, RAB5B, RABEP2, RABL6, RACK1, RBP1, RCAN1, RDH11,
RELT, REPS1, RETSAT, RFLNB, RGS3, RGS9BP, RHBDL3, RHOQ, RHPN2, RIC8A, RIPOR1, RNASEH1, RNASEH2C, RNF103-CHMP3, RNF11, RNF150, RNF2, RNF7, RNPEPL1, RPL10A, RPL12, RPL13A, RPL15, RPL17-C18orf32, RPL22,
RPL23, RPL27A, RPL3, RPL30, RPL31, RPL32, RPL35A, RPL37A, RPL4, RPL5, RPL6, RPL7, RPL7A, RPL7L1, RPL9, RPLP0, RPLP1, RPLP2, RPS12, RPS13, RPS14, RPS15A, RPS2, RPS20, RPS23,
RPS27A, RPS28, RPS3, RPS3A, RPS4X, RPS4Y1, RPS5, RPS6, RPS6KA3, RPS8, RPS9, RPSA, RPSA2, RTL8C, RTN3, RUSC2, RYK, S100A13, SALL2, SAPCD2, SARS1, SCARA3, SCARB1, SCN3A, SCRIB,
SDF2L1, SDHAF4, SEC14L1, SEC61A1, SECISBP2, SEH1L, SEL1L, SELENOS, SELENOT, SEMA5A, SEMA7A, SEPTIN11, SEPTIN5, SERPINE1, SERTAD3, SFRP4, SGSM3, SH3PXD2A, SHANK1, SHISA4, SHMT2, SHROOM3, SKIC2, SLC12A4, SLC16A12,
SLC1A4, SLC25A1, SLC25A23, SLC25A3, SLC25A5, SLC25A6, SLC3A2, SLC4A2, SLC6A17, SLC6A6, SLC75A1, SLC7A1, SLC7A5, SMAD2, SMARCC1, SMARCC2, SMG9, SMIM10L1, SMIM14, SMURF2, SMYD2, SNAI1, SND1, SNED1, SNRNP25,
SNRPD2, SNTA1, SNX21, SOAT2, SORT1, SOX11, SOX17, SOX4, SPARC, SPECC1, SPEG, SPHK1, SPOCK1, SPTBN2, SQLE, SREBF2, SSH1, SSR2, ST6GAL1, ST6GAL2, STK25, STK38L, STMN3, STX1B, STX6,
SULF2, SUMF1, SUN2, SURF4, SVIP, SWAP70, SYDE1, SYNDIG1, SYNGR2, SYNPO, SYPL2, TAGLN, TAGLN2, TALDO1, TAX1BP3, TBC1D1, TBC1D9B, TCF7L1, TEAD2, TEAD3, TENM3, TFRC, TGFB1I1, THBS2, THOC5,
THY1, TIMP3, TIPE1, TKT, TLE5, TLN1, TMED9, TMEM185B, TMEM268, TMEM98, TMSB10, TMSB4X, TNFRSF10D, TNK2, TOMM20, TOMM34, TP53I11, TP53INP2, TPD52L2, TPGS2, TPM2, TPM4, TPRG1L, TRAF7, TRAK2,
TRAPPC14, TRHDE, TRIM43B, TRIM44, TRIO, TSPAN14, TSPAN9, TSPO, TTC3, TTLL7, TTYH3, TUBA1A, TUBA1B, TUBB, TWF2, TXNDC5, UBA1, UBA52, UBB, UBE3C, UBE4B, UBTD1, UBXN6, UGDH, UGGT1,
UNC13B, UNC13D, UNC45A, UNC5B, UNKL, UPF1, UQCRH, URM1, USP22, VANGL2, VASN, VASP, VCAN, VCL, VCP, VIM, VOPP1, VPS72, VWA1, WDR26, WDR37, WDR45, WWTR1, XPOT, YAP1,
YARS1, YBX1, YES1, YPEL2, YWHAG, ZBED1, ZFAND5, ZGPAT, ZHX3, ZMAT3, ZMYM3, ZNF106, ZNF286A, ZNF609, ZNF823, ZYG11B, ZYX

Down-regulated or lower (668):
CLCN6 NFE2L3 ALCAM CPEB4 GRINA RPN1 SDC3 ACP2 PLIN2 ATP1A4 SAMD9L ARRDC3 LOC102724428 KRTAP4-8 KCTD1 STC2 FLVCR2 PARP10 DCLK1 CNTNAP1 CHCT1 PARP14 PATL1 EBI3 ROBO2
PDE12 TGFBR2 SLC15A3 MICU2 PTCD3 PIP5KL1 CARD6 PPCS SHISA5 C22orf42 SH3RF3 HMGA2 GMPR SMCHD1 ATL1 OGFR MMP12 CFLAR RPS6KA2 ERBB4 CXCL8 GJD3 NIFK ACSL5 TXN2
PNKD IGFBP4 IFITM3 SLC25A28 TRA2B IFI35 COPS8 ARFGEF2 LAMP3 HLA-F IL32 CASP7 HLA-E H1-0 NDC1 S100A10 ILRUN IL23A TRMT13 ZCCHC2 HLA-A NT5C1B-RDH14 RNF212B NQO1 SEMA4B
TNFSF18 BTN3A1 TAPBP KDR ADAR TMEM87B SLC16A6 VSTM2L ITFG1 MOV10 SGSH DHRS9 TM9SF2 PFN2 CSF1 COL8A1 FOSL2 S1PR3 NEBL NRG4 IRF1 COPS4 CEACAM1 STAT5A IFI44L
CYP4V2 RTCA ELOF1 EPGN LMAN2 NSUN6 TM2D2 CYP4F8 SLTM HLA-C SEC14L2 TFPI2 NLRP2B TMEM123 DCN DPM1 CTSO BRIX1 PDE4DIP TCTN1 LGALS9 TSPAN4 PSMA6 ADAM15 STK24
CFAP210 PSMB9 POFUT1 STAT2 MYPN RNF213 MESD MYT1 TMEM62 SIL1 SCG3 FBXO36 CERS6 SNAI2 AP1G2 STOM TRIM25 GADD45A BCL9L TMEM35B CD74 LHFPL3 IFI44 TBX20 SOS1
SAMD9 IRF7 FOSL1 ADAMTS1 TRANK1 HIBADH TRIM56 CMTR1 GABBR2 SLCO3A1 THEMIS2 GGT5 HSPH1 IRS2 BBX PTN KLF3 BST2 PIK3R3 ELOA IRS1 SMTNL1 TMEM245 VPS33A WASHC3
NR2F1 SLC22A5 EIF3G HELZ2 TMEM128 NDC80 RBM43 OAS1 RECQL WBP11 PRIM1 PSME1 KLF2 FDX1 CXCL1 SLFN5 IRF9 MCAM ZFYVE26 HIVEP2 DCBLD2 CHST7 CASP1 MAOA NUTM2E
ERO1A TRIM69 LGMN CFAP95 WHAMM ERAP2 CCBE1 SCGB1D1 ISG15 IFIT1 MELTF AK1 ANKRD17 CD47 NCOA7 EVA1C ADGRL3 EDNRB NCSTN CXorf38 ICAM1 MGST1 FGF13 CD44 CD164
TIPARP CYP2J2 FST MTR LOXL3 PTGER2 TRIM38 LACC1 DNAJA1 BTN3A2 TRAM1 LMAN2L AQR CLDN1 SEMA3F PRG2 PMP22 CTSC ZNF274 DNER GBP1 FBXO6 IFI16 IRAK2 NR5A2
ANKFY1 RNF43 TDP2 ANKIB1 GBP4 NECAP1 ZC3HAV1 B4GALT5 HEG1 SERPINB9 CPEB2 PEX3 B2M C3 IL18R1 TTC39B CXCL11 KRABD1 TBC1D2 CDH23 CDC123 IGSF10 AREG C6orf62 SRGAP2
VPS52 ZNF81 RIGI RPN2 WDR75 PSMB8 METAP2 PRMT9 IL6ST IFIT3 FAT4 OAF PEG10 EMC7 XAF1 APOL1 SERPING1 ITM2A IL33 RSAD2 SGK1 KNTC1 ZC3H12C MBTPS2 NOTCH2NLB
LHFPL6 TMEM106A SLC22A4 CFB MOGAT1 PON2 CMC1 MRPL32 SMAD6 STAT1 CFAP300 ANXA3 FABP5 NPPC CLPTM1 SCO2 RNF114 ITGA5 PLSCR1 NOC3L GLRX CD274 PAPPA CCDC82 NAA15
KCTD9 KLF4 F3 PCDHA4 ASAP2 EPHB2 DDX60L GPR180 SFRP1 RBMS1 ZMYND8 SEC22B MX1 GIT1 CCL5 GCNT1 SLC18B1 SPATS2L BLZF1 JAG1 TGM2 ZFYVE16 GPR107 IFITM1 SPART
SLBP EIF2AK2 PPM1K NAMPT ENDOD1 KLF6 HLA-B APOL6 NMI C1GALT1C1 NAT8 SECTM1 ARID4B XPO1 TXNIP DUSP5 SEMA3A SRGN SPX PRPF40A NIPAL3 PML NID2 HEXB ALDH3A2
GDAP1 ZNF701 PIP5K1B ZFP36L1 HPSE IFI30 DTX3L BCL2L13 EFNA5 MOCOS CAMK2D CD248 CNDP2 SQOR PHF11 POLK MAN2B2 LPIN3 ALDH3B1 PPEF2 CYGB IL15RA MASTL VEGFC VPS11
CORO2A ABCB6 GDAP1L1 CXCL6 LUM PRNP PDCD1LG2 TRIM6-TRIM34 STIL CD58 PNPT1 TRMT10C CEBPZ TMCO1 SMG7 SEMA3D DDIT4 HCFC1R1 C1S VAMP5 PSME2 SLC30A1 UBR4 TMEM18 VTA1
IL1RAP ISCA2 NGF RCN1 PARP4 EIF3M NFKBIZ NELFE HIF1A ERLEC1 ITSN1 SPRY4 REC8 NECTIN3 PTX3 EREG CHMP5 CD68 TMEM50A CPSF3 CIMAP1B SEC14L3 VAPA TRIM22 TTK
H2AC20 TMEM69 MDK UPP1 GPRC5B BIRC3 IL1R1 EFNB1 TMEM164 PTGS2 GNG5 IFIH1 LAP3 TRIM14 ATP8B4 FAHD2B MCFD2 B3GALNT1 ANKRD50 MRPL3 BACE2 SRPX2 WASHC2A EXOSC10 LARP7
CXCL10 ANTXR1 CRISPLD2 NLRC5 ANGPTL4 GOLM1 CARD16 STX17 TRIM21 TCEAL4 PRKD2 HEXA TCERG1 ADGRG6 HERC6 CCND3 TRIM67 IFIT5 NHLRC3 NT5E HSPA1B NRCAM PLBD1 ITGA1 SP100
SAMHD1 EPN2 JADE2 RBCK1 TRIM5 APOBEC3G ZNF334 PTPN1 LGALS3BP TAPBPL SHFL BATF2 IFI6 ITPRIP PLEKHA4 CLEC14A CUL4B CTSL FAM241A OASL CHKB EPSTI1 MYD88 RPGR PARP9
PDS5A FAF1 TMTC1 CDC42EP3 CTSS EGR1 KBTBD8 SLC44A2 PARP12 PTK2B RGS2 CALCOCO2 APOL3 EVC VCAM1 COL5A2 ANGPTL1 N4BP1 TLR3 SLC12A7 IFI27 TNFAIP2 TUG1 SLIT2 PPIL4
UNC93B1 C1R DGLUCY TENT5A CTBS RARB TNIK STC1 OAS3 PRDX4 SCARB2 DIRAS3 APOL2 ILF2 CLDN11 SLC5A4 OAS2 MRPS18A CTDSP1 ABI3BP FMR1 RBM15 SLC26A2 SLC37A1 IFIT2
UBA7 SCNN1D SAP30 MPZL1 RBM25 MCMBP UGCG PLAT CYBA MLKL PCLO TOP1 FEM1C TDRD7 COL4A6 IGFBP6 RIMS1 NASP ANPEP CXCL5 CDKL3 AGRN IFITM2 GLP2R TCP1
SIKE1 ERP44 TRAM2 FKBP5 TNFAIP3 RTP4 DRAM1 OCIAD1 EMC3 ZNF185 PRSS23 HES4 ZNF44 PDE10A NOC4L SLC6A15 RAB8B GCLM HERC5 LACTB2 SLC71A2 C1QTNF1 RHOXF2 JAGN1 NUP155
FLII FAM111A GCH1 AHR KCNQ5 SLC43A2 TSPAN3 MX2 CASP8 DNM1L CKAP4 STX16 SCG2 GTPBP1 BEX2 UBE2L6 ESR2 KIF22 ABLIM3 APOBEC3F CD200 TNFRSF1B USP18 IRAK3 DHX58
LIN54 CMPK2 DDX60 ANXA10 ERAP1 TAS2R19 LAMC2 HMGN2 SDSL CASP4 VMA12 ARHGEF11 MRPL39 PALMD KIF12 ZNFX1 SYT4 LY6E

Study: GSE233679
